# AD-77-UF99_10uM

Organism: Homo sapiens
Source: Harmonizome dataset NIBR DRUG-seq U2OS MoA Box Gene Expression Profiles
Set type: drug perturbation
Association: gene-drug perturbation associations by differential expression of gene following drug perturbation
Measurement: gene expression by RNA-seq

Dose=10uM, (R)-1-(4-(6-(6-((R)-2-(3-fluorophenyl)pyrrolidin-1-yl)imidazo[1,2-b]pyridazin-3-yl)pyridin-2-yl)pyrimidin-2-yl)pyrrolidin-3-ol, TRKB Inhibitors;ALK Inhibitors;TRKA Inhibitors targeting ALK, NTRK1, NTRK2 (Novartis, 44470247)

Increased expression (35):
- HDAC5 (histone deacetylase 5)
- RPS11 (ribosomal protein S11)
- ATP6V0B (ATPase H+ transporting V0 subunit b)
- CRYAB (crystallin alpha B)
- CST3 (cystatin C)
- NPC2 (NPC intracellular cholesterol transporter 2)
- TIMM8B (translocase of inner mitochondrial membrane 8 homolog B)
- TMEM258 (transmembrane protein 258)
- HSPB1 (heat shock protein family B (small) member 1)
- ID3 (inhibitor of DNA binding 3)
- APOBEC3B (apolipoprotein B mRNA editing enzyme catalytic subunit 3B)
- MFGE8 (milk fat globule EGF and factor V/VIII domain containing)
- PHPT1 (phosphohistidine phosphatase 1)
- BEX2 (brain expressed X-linked 2)
- BLOC1S1 (biogenesis of lysosomal organelles complex 1 subunit 1)
- CLTA (clathrin light chain A)
- TNNI3 (troponin I3, cardiac type)
- NT5DC2 (5'-nucleotidase domain containing 2)
- SSR4 (signal sequence receptor subunit 4)
- FES (FES proto-oncogene, tyrosine kinase)
- RHOC (ras homolog family member C)
- RPS15 (ribosomal protein S15)
- DPM3 (dolichyl-phosphate mannosyltransferase subunit 3, regulatory)
- C19orf33 (chromosome 19 open reading frame 33)
- RPS5 (ribosomal protein S5)
- C12orf57 (chromosome 12 open reading frame 57)
- COX6B1 (cytochrome c oxidase subunit 6B1)
- VPS28 (VPS28 subunit of ESCRT-I)
- LY6E (lymphocyte antigen 6 family member E)
- RPL18 (ribosomal protein L18)
- ZNHIT1 (zinc finger HIT-type containing 1)
- RPL18A (ribosomal protein L18a)
- MVD (mevalonate diphosphate decarboxylase)
- GNAS (GNAS complex locus)
- FTH1 (ferritin heavy chain 1)

Decreased expression (32):
- MON1A (MON1 vesicular trafficking associated A)
- SPINDOC (spindlin interactor and repressor of chromatin binding)
- MSH2 (mutS homolog 2)
- NIT2 (nitrilase family member 2)
- YBX3 (Y-box binding protein 3)
- ZNF395 (zinc finger protein 395)
- VPS54 (VPS54 subunit of GARP complex)
- PPME1 (protein phosphatase methylesterase 1)
- NPR2 (natriuretic peptide receptor 2)
- CORT (cortistatin)
- PPP6C (protein phosphatase 6 catalytic subunit)
- SLC25A23 (solute carrier family 25 member 23)
- RRP8 (ribosomal RNA processing 8)
- CHRAC1 (chromatin accessibility complex subunit 1)
- MRPS18B (mitochondrial ribosomal protein S18B)
- FBRSL1 (fibrosin like 1)
- SAC3D1 (SAC3 domain containing 1)
- WBP11 (WW domain binding protein 11)
- SLC25A24 (solute carrier family 25 member 24)
- ZNF487 (zinc finger protein 487)
- LIN9 (lin-9 DREAM MuvB core complex component)
- COMMD2 (COMM domain containing 2)
- AAR2 (AAR2 splicing factor)
- HSF1 (heat shock transcription factor 1)
- IREB2 (iron responsive element binding protein 2)
- CD82 (CD82 molecule)
- JPT1 (Jupiter microtubule associated homolog 1)
- SYDE1 (synapse defective Rho GTPase activating protein 1)
- BTBD10 (BTB domain containing 10)
- DNASE1 (deoxyribonuclease 1)
- ELAVL1 (ELAV like RNA binding protein 1)
- CRTC1 (CREB regulated transcription coactivator 1)

Link: https://pubchem.ncbi.nlm.nih.gov/compound/44470247
